Organism: Homo sapiens
Source: Enrichr library LINCS L1000 Chem Pert
Set type: genes differentially expressed after treatment with a drug or compound
Resource: https://clue.io/

Up-regulated or higher (63):
GFAP, CRYZ, RPL18, IPO7, BABAM2, MIA2, ASCC3, CDKN2D, BMP3, GAPDH, INF2, CLEC4A, NPHP4, CLU, ADCK2, AKT3, B3GNT3, RNMT, ARTN, ETAA1, APOE, IQGAP1, IL17RC, GAR1, ENSA,
ING1, TMEM97, CAPN1, APIP, TPI1, NRF1, LINC00574, ULBP1, GTPBP8, COPS8, ADAR, FAM234B, AASS, APAF1, CAPRIN1, SYTL2, IDH2, NFATC4, PLS1, AKT1, CSNK2A1, ARHGEF18, IKBKB, CAPN9, AVEN,
CUL5, CEP68, CCDC144A, ACSF2, AGXT, PKP3, KHDRBS3, KAT7, CRYGB, CHKB, PPP1R14B, NTRK2, IKBKE

Down-regulated or lower (11):
RAB31, FKBP4, UBE3B, RFX5, C6orf62, EED, PRR15L, ASGR1, CCR9, BSPRY, IL1B

Set: CPC020 VCAP 24H-BRD-K41775742-10.0
